# VSIG10

Organism: Homo sapiens
Source: Harmonizome dataset LINCS L1000 CMAP CRISPR Knockout Consensus Signatures
Set type: gene perturbation
Association: gene-gene associations by differential expression of gene A following perturbation of gene B
Measurement: gene expression by L1000 assay

V-set and immunoglobulin domain containing 10.  (NCBI Entrez Gene Database, 54621)

Increased expression (250):
ZDHHC6, S100A8, LTF, TACSTD2, CHI3L1, GNAS, CA2, KRT5, PCLAF, S100A9, GLOD4, CD52, ANXA1, GOLT1B, CRIP2, DEPP1, CSRP2, GATM, NUSAP1, LYZ, KRT14, ALB, CD69, RIDA, SPRR3,
BBOX1, KRT23, CKS2, POSTN, IL1RN, CSTA, CD59, AREG, MSMO1, KRT7, SC5D, LXN, ACAT2, ABLIM1, GPX1, SERPINB1, STON1, CXCL9, PEX3, S100A2, ZBTB18, INHBB, HIGD1A, RGS1, SKAP2,
CD200, KRT6B, GJA1, PPP1R3C, CA12, MPHOSPH6, IDI1, PERP, SERPINB5, AKR1C3, S100P, MUC5AC, PRDX3, GSTO1, TPD52L1, RPA3, ASPH, ADM, VCAM1, GLUD2, TRIM29, CPVL, PSMD10, TMEM126B, ALOX5,
TPM4, MED21, TM4SF1, SINHCAF, YAF2, GOT1, TAGLN2, MMP9, MPC1, TMSB15A, PDCD10, DUSP2, PI3, SCD, CAPZA2, VTCN1, TXNDC9, PLS3, S100A7, ATP5F1C, TFRC, SPINK2, ATP6V1C1, BHMT2, KLK7,
CXCL12, MRPL13, JMJD6, C1orf54, PSCA, MGAM, YIPF5, RSL24D1, YWHAE, POLB, GTF3A, DAB2, RPRD1A, TIMM22, RBX1, KRT17, BTG3, RAB4A, RGS2, F3, DEFB1, BCL2A1, TEX30, MRPL39, RPS5,
ECHDC1, SLC14A1, DNAJA3, PNO1, B3GNT2, MDFIC, UGT2B28, NDUFB6, POLR2G, ABLIM3, MME, ABHD10, MRPS16, BLNK, PLAAT4, DHCR7, SOX11, EAPP, GPR183, AGT, GMFG, GLRX3, MOSPD1, CYCS, ANPEP,
KRT8, NREP, TTC1, MEF2A, E2F2, TBC1D9, RGCC, BBIP1, CRYZ, GHITM, ANKRD46, NMD3, SPRY1, ALG5, SSBP1, NQO1, FAM216A, SLPI, PLSCR1, CTNND1, VBP1, SGK1, EVI2A, GGH, SLC38A1,
CYP2E1, SAR1B, RAD23B, UQCRQ, RPL26L1, IDH2, CETN2, ELOVL2, KLK6, MRPL18, ELP5, CD36, HILPDA, DNM1L, RRAGD, CRP, UCHL3, MBD2, BHMT, MAOB, MAD2L1, MET, ADGRL4, CLDN10, TIMM8B,
CAPG, SNRPG, ACYP2, PSMA2, NPM1, PPP2R3C, PDE4B, NNMT, GABRP, PITX1, CD53, F5, NDRG2, EVL, SHOC2, ARHGDIB, MARCHF5, SRSF1, CD34, C21orf91, YIF1A, PPP1R1A, CHN2, SELL, IMPA2,
COMMD8, ATP5MG, RAB5IF, GARS1, PITX3, CBFB, NHP2, BMAL2, TM4SF4, HSPA13, ANXA10, BEX4, PRELID3B, LCP1, SORT1, DHDDS, MAP7, CP, KRT19, MRPS28, FHL1, FZD4, SELENOT, NIT2, FABP7

Decreased expression (249):
SYNGR3 ISG15 CASP10 GAPDH NFATC3 TFF3 IFITM1 DLK1 MX1 TBX3 AGR2 PTK2 UGT2B17 RPS4Y1 MX2 TENT5A IFI6 NEFH CDH17 IFI27 DEGS1 ATP10B IFIT1 PRUNE2 COL4A5
CHEK2 MDK OAS3 OAS1 HERC6 SYT1 HEPH HERC5 USP7 OSR2 NLGN4X OLFM1 LGR5 TCIM SIDT2 PCSK1 IFI44L USP18 CLCA1 TFPI2 COL14A1 NVL ZC3HAV1 RIGI CFD
MMP3 ANKRD11 CHKB NFE2L3 HSPA2 CEACAM5 SEMA3C OAS2 BST2 SST CYP1A1 CHGB SI CFTR EPHB2 PRAME FGFR1 DES ADAR MEP1A CTSK PHIP RET PDGFRL HSPB8
MUC4 GAS6 TAC1 GCG DKK3 STAP2 PTCH1 LIF KLF5 FCGBP CACNA2D2 ALDH1A2 IGF2BP3 IRF7 NID1 TRIM14 ATP8A1 RRAS2 COL21A1 LEFTY1 NLRP2 NR4A2 ADCY9 MMP13 TGFBR3
HERC2 FABP1 NBPF10 SERINC5 CHP2 ASS1 QPRT ATP2A2 NELL2 DMD FBLN5 APOD TFF1 IFIH1 GALC TFAP2C OASL NFAT5 RNF167 LPP POLG2 DCLK1 LRP4 GSE1 PARP12
IFI35 RELB SNHG14 FBLN2 CHRNA3 REG3A ESR1 SAMD4A SV2C LPCAT1 PIK3CD NKX2-1 TOB2 RNF144A RNASET2 CXCL5 IRS2 SEMA4C OLFM4 PLCB3 SSX1 KDM5D EEF1A2 MTR TPSAB1
CERS6 PDIA4 NRIP3 AHCYL2 FASTKD5 EPN2 RSAD2 TOX3 ARHGEF40 TKTL1 MLPH IL6 LAMC1 COL16A1 TULP4 ECPAS PMEPA1 BMP2 LTBP4 COL9A2 NCOR2 PRKCZ ERAP2 DMBT1 MFAP2
PIP5K1B KANK2 GEM TTC28 SPAG1 SFTPB SCRIB KLF11 SYBU DST TRANK1 ITPR3 ACTG2 RAI2 CXCL1 SP110 DDX3Y SLC26A3 AXL MID1 COL7A1 L1TD1 MYH11 MUC2 RNF43
TM4SF20 MAGEA12 GOLGA8H ARHGAP17 SLC38A10 COCH SRC TGFBI CRISPLD2 ACTA1 POF1B CALCA CHTOP PENK PROCR PAPSS2 DENND5A SH2B3 CSGALNACT1 MKNK2 CLDN3 CREBBP NR1I2 SLC24A3 HDAC4
CEACAM7 EXOC7 RAMP1 LGALS3BP CBX1 CX3CR1 TRIM44 PIP GUCY2C COMP SLC26A2 MSX1 CUX1 TRIM38 MICALL2 SEZ6L2 EIF1AY TRIM36 VCP ABCB9 NUP85 SNX11 AIM2 ABL1

Link: https://ncbi.nlm.nih.gov/gene/54621
